# MT-CO3

Organism: Homo sapiens
Source: CM4AI KOLF21J CRISPRi Gene Perturbation Atlas, Harmonizome

Up-regulated genes (228):
ABCA13, ABCC12, ACOT1, ACY3, ADAMTS19, ADRA1B, ALKAL1, ANXA10, APTX, ARHGDIB, ARMCX6, ARR3, ASB12, ASCL2, ATOH7, BHLHA9, BUD31, C1orf162, C3orf80, C4A, C7orf57, CCDC174, CCDC83, CCNB3, CCR9,
CD34, CD53, CD79A, CDKN2B, CEL, CELA1, CEMP1, CFAP97D1, CH25H, CHAD, CHML, CHRNA4, CHRNB2, COL19A1, COPZ2, COX7A2L, CPSF4L, CRHBP, CRX, CTSS, CYP26A1, CYP2E1, CYSRT1, DAAM1, DDX53,
DMXL2, DNAAF6, DNAJC22, DOK7, DRP2, EIF2S3B, ELMO3, ENSA, ERICH3, F9, FAAP100, FAM237B, FBXL19, FBXO40, FBXO47, FES, FFAR4, FNDC8, FRMD1, GAL3ST2, GALNT5, GATA1, GATA4, GIMAP8, GJB4,
GMFG, GOLGA6L7, GPNMB, GPR179, GRAP, GREP1, GRIN3A, GRXCR1, HBA2, IAH1, IFT81, IGFBP7, IL17B, IL5, ITGAL, KCNU1, KIF4B, KLHL38, KLK4, KPNA7, KRT72, LHFPL7, LONRF3, LRRC15, LRRC71,
LRRC73, LRRIQ4, LRTM2, LSP1, LYL1, M1AP, MAEL, MAG, MAGIX, MAP3K19, MCIDAS, MEIKIN, MEPE, MET, MGP, MMS22L, MOV10L1, MPL, MPRIP, MRAP2, MRPS17, MS4A4E, MXD4, MYL4, NACA2,
NCR3, NDUFB5, NEBL, NFASC, NME5, NPAP1, NPAS4, NQO1, NRGN, NT5DC4, ODF4, OLIG2, OPRK1, OPRL1, OR1B1, OR56A4, OR56B1, OR5B12, ORM2, OSTC, OTC, OTP, PARP15, PCDHGA3, PDIA3,
PENK, PIK3C2G, PIWIL3, PLA2G4B, PLG, PNLDC1, POU3F3, PRDM12, PRR13, PRRT4, PSCA, PTGER1, RAB5IF, RAB7B, RBM5, RGCC, RIMBP2, RNF183, RNF222, RPA4, RPL7A, RPLP0, RRAD, SAMD3, SCGB3A1,
SCRT1, SEL1L3, SHCBP1L, SHISA8, SHOX2, SLC35G5, SLC36A3, SLC36A4, SLC51B, SMIM24, SMLR1, SMPD1, SNED1, SNTN, SPATA22, SPATA31G1, SPATA46, SPATA9, SPDYE9, SPINK9, SPMIP11, SPRN, SQOR, SRD5A2, SRGN,
SSH3, STARD3, STC1, STMND1, STOML3, TEX53, TIGD7, TLE6, TLR7, TMEM176A, TMPRSS12, TMSB15C, TNFRSF13B, TNS4, TRPV6, TSPAN1, TSPAN32, TSPO2, TUBA3E, TUG1, UCP1, UCP3, ZC3H11B, ZC3H12D, ZEB2,
ZNF208, ZNF324B, ZNF436
